Organism: Homo sapiens
Source: Harmonizome dataset CM4AI KOLF21J CRISPRi Gene Perturbation Atlas
Set type: gene perturbation
Association: gene-gene perturbation associations by differential expression of gene A following perturbation of gene B
Measurement: gene expression by RNA-seq

Increased expression (214):
MYH15, HRH1, FOLR1, PLEKHG7, LURAP1L, MAP3K7CL, KNG1, CD1C, CABP4, SYCP2, CYP26C1, GDF10, TLR6, TLR1, KCNG2, AGT, MTNR1B, SLFN14, ACTL8, HES3, TM4SF20, PCDHGB3, TTLL8, GMNC, S100A1,
AVP, PRDM13, CLEC14A, KLLN, SP6, SMIM5, ZNF556, GSTM5, GJB5, GJB3, PTH2, C6orf58, LILRB4, RSPO1, SHCBP1L, CHRNB3, SH3TC1, FAM240C, PLAAT2, TMEM271, TTLL13, NIBAN3, ELFN2, ROPN1B, AVPR1A,
GPR35, ANKRD40CL, CCDC187, CFAP97D2, SPAAR, H4C14, EZHIP, UBE2L5, GARIN6, DEFB131B, PCARE, TMPRSS4, GC, DOK7, VCX3A, OR56B2, UTS2, TSPO2, TCF23, MYOG, MYOT, GLP2R, PXDC1, HNF1B, DOK2,
LY6K, VSIG8, HTR3E, GATA2, MLANA, DYNAP, HNF1A, KLRF1, TNFSF4, DHH, CCL27, KLK5, VAX2, DYTN, TBX1, IL12A, ACSM4, SLC17A8, TRIM29, ANKRD55, PRSS33, ANKRD33, NUTM2D, NUTM2B, LST1,
AKR1B15, LCNL1, IL11, C6orf15, SERPINA5, C2CD4D, ENTPD8, GRIN3B, SULT2A1, KLHL41, ANKS4B, SERPINB10, SERPINB12, HCRT, HSD17B13, EFCAB3, FBXO47, PATE1, ERMN, SLC22A9, NLRP1, C10orf90, SLCO1C1, IFNK, RP1,
OR56B4, CCNA1, MEIOB, MROH2A, EOMES, GSDMB, MNX1, BCL2A1, ARSH, NR4A3, PNLDC1, SLC22A7, KCNH3, TM4SF19, ANKRD1, LAMP3, RHAG, OR14A16, GCM1, IGIP, FGF7, DPH5, CORIN, EPN1, RAB35,
TIGD6, TMIGD3, PLAAT4, SPACA9, KASH5, NCBP1, ARHGAP39, CREG1, COX4I1, ZMPSTE24, ABCB7, RANBP6, CACTIN, MEF2C, SLC12A2, HIVEP1, ATXN7L2, MROH6, NPAP1, VN1R1, SRSF5, CCND3, PLCD4, WDR87, CNTN6,
PCDHGB4, PDE1B, PRNP, AUH, HLCS, CYB5A, GRM6, EXOG, GPR135, IDE, PCDHB15, ZNF442, METRNL, SDR39U1, MAPRE3, PIP5K1A, COMMD2, PLEKHA3, PEX2, BNIP1, PPIL1, VPS26B, ARMC7, CLEC11A, SLC17A7,
RAI2, LYST, MSRB3, SMPDL3A, DIAPH1, GIPR, KDM2B, CRY1, SIDT2, BCL2L12, HSD11B2, CALCOCO2, CACHD1, ZNF85

Decreased expression (74):
- GRIN3A (glutamate ionotropic receptor NMDA type subunit 3A)
- C2CD4C (C2 calcium dependent domain containing 4C)
- ICAM1 (intercellular adhesion molecule 1)
- PTRH1 (peptidyl-tRNA hydrolase 1 homolog)
- PLEKHG3 (pleckstrin homology and RhoGEF domain containing G3)
- S100A16 (S100 calcium binding protein A16)
- RTCA (RNA 3'-terminal phosphate cyclase)
- ARHGAP30 (Rho GTPase activating protein 30)
- NIM1K (NIM1 serine/threonine protein kinase)
- ALPK2 (alpha kinase 2)
- TMEM179 (transmembrane protein 179)
- CA1 (carbonic anhydrase 1)
- DEFB134 (defensin beta 134)
- CFAP141 (cilia and flagella associated protein 141)
- RPL3L (ribosomal protein L3 like)
- TRAM1L1 (translocation associated membrane protein 1 like 1)
- ZEB2 (zinc finger E-box binding homeobox 2)
- CYP2C19 (cytochrome P450 family 2 subfamily C member 19)
- ANKRD63 (ankyrin repeat domain 63)
- CDHR4 (cadherin related family member 4)
- INSM1 (INSM transcriptional repressor 1)
- NUP62 (nucleoporin 62)
- OR52N2 (olfactory receptor family 52 subfamily N member 2)
- TSPAN1 (tetraspanin 1)
- COX8C (cytochrome c oxidase subunit 8C)
- FAM209B (family with sequence similarity 209 member B)
- PLET1 (placenta expressed transcript 1)
- LIX1L (limb and CNS expressed 1 like)
- AK2 (adenylate kinase 2)
- BEX1 (brain expressed X-linked 1)
- MLLT6 (MLLT6, PHD finger containing)
- PCGF1 (polycomb group ring finger 1)
- URGCP (upregulator of cell proliferation)
- PNMA3 (PNMA family member 3)
- NONO (non-POU domain containing octamer binding)
- RCC1 (regulator of chromosome condensation 1)
- HERC5 (HECT and RLD domain containing E3 ubiquitin protein ligase 5)
- ACOT2 (acyl-CoA thioesterase 2)
- FSCN3 (fascin actin-bundling protein 3)
- PKD1L1 (polycystin 1 like 1, transient receptor potential channel interacting)
- NOTCH4 (notch receptor 4)
- SYNM (synemin)
- LSM6 (LSM6 homolog, U6 small nuclear RNA and mRNA degradation associated)
- COX6C (cytochrome c oxidase subunit 6C)
- FGF22 (fibroblast growth factor 22)
- VDAC1 (voltage dependent anion channel 1)
- MYC (MYC proto-oncogene, bHLH transcription factor)
- SNAP29 (synaptosome associated protein 29)
- ATRAID (all-trans retinoic acid induced differentiation factor)
- LMOD1 (leiomodin 1)
- TRIM69 (tripartite motif containing 69)
- GRIK2 (glutamate ionotropic receptor kainate type subunit 2)
- C19orf84 (chromosome 19 open reading frame 84)
- TOR3A (torsin family 3 member A)
- LAGE3 (L antigen family member 3)
- SLC25A16 (solute carrier family 25 member 16)
- TTYH1 (tweety family member 1)
- SERP1 (stress associated endoplasmic reticulum protein 1)
- GPAT3 (glycerol-3-phosphate acyltransferase 3)
- NUBP2 (NUBP iron-sulfur cluster assembly factor 2, cytosolic)
- MPI (mannose phosphate isomerase)
- PACSIN1 (protein kinase C and casein kinase substrate in neurons 1)
- LSM5 (LSM5 homolog, U6 small nuclear RNA and mRNA degradation associated)
- SNRPG (small nuclear ribonucleoprotein polypeptide G)
- TRAF1 (TNF receptor associated factor 1)
- COQ9 (coenzyme Q9)
- IQUB (IQ motif and ubiquitin domain containing)
- THBS4 (thrombospondin 4)
- RBM6 (RNA binding motif protein 6)
- B4GALT3 (beta-1,4-galactosyltransferase 3)
- PRPF4 (pre-mRNA splicing tri-snRNP complex factor PRPF4)
- PRIM2 (DNA primase subunit 2)
- ELP5 (elongator acetyltransferase complex subunit 5)
- ZNF77 (zinc finger protein 77)

Gene set: SMO
smoothened, frizzled class receptor. The protein encoded by this gene is a G protein-coupled receptor that interacts with the patched protein, a receptor for hedgehog proteins. The encoded protein tranduces signals to other proteins after activation by a hedgehog protein/patched protein complex. [provided by RefSeq, Jul 2010] (NCBI Entrez Gene Database, 6608)
